Gene set: AE-95-ZK81_1uM
Species: Homo sapiens
Database: Harmonizome dataset NIBR DRUG-seq U2OS MoA Box Gene Expression Profiles
Description: Dose=1uM, Domperidone, Dopamine Receptor Antagonists targeting DRD2, DRD3 (Novartis, 3151)
Link: https://pubchem.ncbi.nlm.nih.gov/compound/3151
Set type: drug perturbation
Association: gene-drug perturbation associations by differential expression of gene following drug perturbation
Measurement: gene expression by RNA-seq

Increased expression (3):
TNNT1, MYL2, MVP

Decreased expression (2):
- MCMBP (minichromosome maintenance complex binding protein)
- USP39 (ubiquitin specific peptidase 39)
